# CRCGN014_HEPG2_3H:M20

Organism: Homo sapiens
Source: Harmonizome dataset Carcinogenome Chemical Perturbation Carcinogenicity Signatures
Set type: small molecule perturbation
Association: gene-small molecule perturbation associations by differential expression of gene following small molecule perturbation
Measurement: gene expression by L1000 assay

iodoform 40.0 um perturbation at 3 h in HEPG2 (Carcinogenome)

Increased expression (40):
- INPP4B (inositol polyphosphate-4-phosphatase type II B)
- JADE2 (jade family PHD finger 2)
- CHN1 (chimerin 1)
- E2F2 (E2F transcription factor 2)
- AGL (amylo-alpha-1,6-glucosidase and 4-alpha-glucanotransferase)
- UBQLN2 (ubiquilin 2)
- HERC6 (HECT and RLD domain containing E3 ubiquitin protein ligase family member 6)
- ANO1 (anoctamin 1)
- GNAI1 (G protein subunit alpha i1)
- NOTCH1 (notch receptor 1)
- KIF14 (kinesin family member 14)
- RAP1GAP (RAP1 GTPase activating protein)
- CSK (C-terminal Src kinase)
- CXCR4 (C-X-C motif chemokine receptor 4)
- STXBP2 (syntaxin binding protein 2)
- STIMATE (STIM activating enhancer)
- CCNA1 (cyclin A1)
- CCL2 (C-C motif chemokine ligand 2)
- ST3GAL5 (ST3 beta-galactoside alpha-2,3-sialyltransferase 5)
- PSMB8 (proteasome 20S subunit beta 8)
- POLE2 (DNA polymerase epsilon 2, accessory subunit)
- GPER1 (G protein-coupled estrogen receptor 1)
- TIPARP (TCDD inducible poly(ADP-ribose) polymerase)
- CRYZ (crystallin zeta)
- SNAP25 (synaptosome associated protein 25)
- ABCC5 (ATP binding cassette subfamily C member 5)
- VPS28 (VPS28 subunit of ESCRT-I)
- GPM6B (glycoprotein M6B)
- CXCL2 (C-X-C motif chemokine ligand 2)
- CCDC86 (coiled-coil domain containing 86)
- ZNF589 (zinc finger protein 589)
- SLC30A1 (solute carrier family 30 member 1)
- USP6NL (USP6 N-terminal like)
- CST1 (cystatin SN)
- GPATCH8 (G-patch domain containing 8)
- BATF (basic leucine zipper ATF-like transcription factor)
- SPDEF (SAM pointed domain containing ETS transcription factor)
- KIF20A (kinesin family member 20A)
- NPTN (neuroplastin)
- RAB9A (RAB9A, member RAS oncogene family)

Decreased expression (31):
LDHD, OXA1L, CASP7, TLR4, LSM5, FAIM, VAT1, PCNA, PEG10, ZMIZ1, FHL2, DNAJA3, CD320, HSPA8, COG7, RRP12, BLCAP, CEBPA, SGCG, KERA, RNASE6, ADAM15, CTSD, SPAG6, HMOX1,
GNAS, ABL2, KLF4, SNTA1, TMEM209, CCNB1
